# cisapride-2443

Organism: Homo sapiens
Source: Harmonizome dataset CMAP Signatures of Differentially Expressed Genes for Small Molecules
Set type: small molecule perturbation
Association: gene-small molecule associations by differential expression of gene following small molecule perturbation
Measurement: gene expression by microarray

Increased expression (100):
ABL2 ADCY9 AGGF1 AKAP8L APBB1IP APOBEC2 ARFGEF2 ARHGEF11 AURKA BTD BTN2A2 CAPN10 CCDC106 CCDC57 CCSER2 CD6 CLEC3B COX11 CREBZF CTNND2 CYP17A1 CYP4F12 DMC1 DNAJB5 ELK3
EML2 ENTPD5 ENTPD7 EPS8L3 ESRRA FCAR FCMR FEZ1 GADD45GIP1 GNAQ GNG4 GSTA3 HCFC1 HLCS HRH4 HTR2A IDI2-AS1 IGLJ3 ISL1 JPH3 KLHL25 LEFTY1 LILRB2 LILRB3 LTB4R
MAPK7 MFAP3 MNMIP1 NELL2 NR4A1 NR4A3 NRDE2 NSD2 PAX1 PDE4D PIMREG PLEKHF1 PLK4 PRB4 PRKACG PRKG2 PRPF18 PTK2B PTTG2 RAB6A RERE RIBC2 RIMS1 RSPH14 S100A13
SGCD SLC4A7 SNX13 ST3GAL4 STX16 SUGP1 TADA2A TAPT1 TAS2R1 TCP11L1 THAP9 TNFAIP1 TNFRSF14 TNPO2 TRA TRD TRGV5 TSC22D3 TSPAN4 TUT4 UCP1 UTP18 VPS41 WWC1 ZFHX4

Decreased expression (98):
C21orf91, LOC157562, DHRS11, USP20, APOBEC3B, LRFN4, FNBP1L, VEGFB, HYAL3, GPX2, QPCTL, DNMT3B, BSPRY, NINJ2, COL15A1, STK16, RRAS, MUL1, IFT70A, CTC1, TMBIM1, IL2, PGGHG, SLC3A1, CDKL3,
SLC68A1, FBXO46, LOC257152, ZNF35, PITX2, ZBTB25, HAMP, SGCG, GTF2IRD1, LPAR6, MPZ, PHC1, GALK1, OGDH, VEGFC, PDGFD, FGL2, SNAI1, LY6E, CRY2, EMID1, DCAF13, C1orf159, DGKG, ZNF43,
CHPF, PWAR5, OXCT2, KLHL36, XAB2, FGL1, ARID3B, COQ6, METRN, CIAO3, SMYD5, GIPC1, SLC2A9, GMPPA, BRAF, TAGLN, INO80D, BIK, ADTRP, PEX13, CXCR2, PGGT1B, CLCN2, ZBTB44, TAB1,
IRS1, CAMKMT, RAB3A, ARFGAP1, KIAA0319L, DDN, IFI6, RAB17, QTRT1, ITGB7, RNF2, PDP1, CCDC71, MYBPH, ARHGEF3, RTL8A, KCTD2, PTDSS2, CD101, HNRNPA3P1, ZNF580, COLQ, STX1A
